Gene set: genistein-4459
Species: Homo sapiens
Database: Harmonizome dataset CMAP Signatures of Differentially Expressed Genes for Small Molecules
Set type: small molecule perturbation
Association: gene-small molecule associations by differential expression of gene following small molecule perturbation
Measurement: gene expression by microarray

Increased expression (100):
- ZNF384 (zinc finger protein 384)
- S100A12 (S100 calcium binding protein A12)
- FAS (Fas cell surface death receptor)
- DUSP2 (dual specificity phosphatase 2)
- KHDRBS2 (KH RNA binding domain containing, signal transduction associated 2)
- MAPK11 (mitogen-activated protein kinase 11)
- ADGRB1 (adhesion G protein-coupled receptor B1)
- SLC4A4 (solute carrier family 4 member 4)
- TRAPPC14 (trafficking protein particle complex subunit 14)
- AAMDC (adipogenesis associated Mth938 domain containing)
- TDRD1 (tudor domain containing 1)
- CWH43 (cell wall biogenesis 43 C-terminal homolog)
- SPTBN1 (spectrin beta, non-erythrocytic 1)
- ITGA4 (integrin subunit alpha 4)
- ADORA3 (adenosine A3 receptor)
- FUBP1 (far upstream element binding protein 1)
- CEACAM5 (CEA cell adhesion molecule 5)
- CD6 (CD6 molecule)
- IFI27 (interferon alpha inducible protein 27)
- SLC8A1 (solute carrier family 8 member A1)
- IRAK3 (interleukin 1 receptor associated kinase 3)
- SERPINA5 (serpin family A member 5)
- SFTPB (surfactant protein B)
- IL11 (interleukin 11)
- PMCHL1 (pro-melanin concentrating hormone like 1 (pseudogene))
- KIF25-AS1 (KIF25 antisense RNA 1)
- RABEP2 (rabaptin, RAB GTPase binding effector protein 2)
- PDGFRA (platelet derived growth factor receptor alpha)
- RGS3 (regulator of G protein signaling 3)
- NELL2 (neural EGFL like 2)
- PLVAP (plasmalemma vesicle associated protein)
- PTCRA (pre T cell antigen receptor alpha)
- CNPY4 (canopy FGF signaling regulator 4)
- TAF7L (TATA-box binding protein associated factor 7 like)
- NRF1 (nuclear respiratory factor 1)
- CST2 (cystatin SA)
- KANSL3 (KAT8 regulatory NSL complex subunit 3)
- ZNF516 (zinc finger protein 516)
- PBX2 (PBX homeobox 2)
- CD22 (CD22 molecule)
- STS (steroid sulfatase)
- BCAM (basal cell adhesion molecule (Lutheran blood group))
- PGK2 (phosphoglycerate kinase 2)
- TGM4 (transglutaminase 4)
- KIRREL1 (kirre like nephrin family adhesion molecule 1)
- ERAP1 (endoplasmic reticulum aminopeptidase 1)
- LDAH (lipid droplet associated hydrolase)
- LAT2 (linker for activation of T cells family member 2)
- KCNIP1 (potassium voltage-gated channel interacting protein 1)
- RBFA (ribosome binding factor A)
- PTPRN2 (protein tyrosine phosphatase receptor type N2)
- FCGR2C (Fc gamma receptor IIc (gene/pseudogene))
- IRF4 (interferon regulatory factor 4)
- LMO2 (LIM domain only 2)
- CHAT (choline O-acetyltransferase)
- TAT (tyrosine aminotransferase)
- CDHR2 (cadherin related family member 2)
- ADGRL2 (adhesion G protein-coupled receptor L2)
- CLCN7 (Cl-/H+ antiporter 7)
- LAMA4 (laminin subunit alpha 4)
- MED25 (mediator complex subunit 25)
- SNX13 (sorting nexin 13)
- PPIL2 (peptidylprolyl isomerase like 2)
- PDK4 (pyruvate dehydrogenase kinase 4)
- CD248 (CD248 molecule)
- SPTBN5 (spectrin beta, non-erythrocytic 5)
- WIZ (WIZ zinc finger)
- AHSP (alpha hemoglobin stabilizing protein)
- TNFRSF4 (TNF receptor superfamily member 4)
- MADCAM1 (mucosal vascular addressin cell adhesion molecule 1)
- THRA (thyroid hormone receptor alpha)
- MIP (major intrinsic protein of lens fiber)
- RIMS2 (regulating synaptic membrane exocytosis 2)
- AKR1C4 (aldo-keto reductase family 1 member C4)
- BGN (biglycan)
- PDE4B (phosphodiesterase 4B)
- SULF1 (sulfatase 1)
- HFE (homeostatic iron regulator)
- HBB (hemoglobin subunit beta)
- ACAN (aggrecan)
- DGKE (diacylglycerol kinase epsilon)
- SCN1A (sodium voltage-gated channel alpha subunit 1)
- TM4SF4 (transmembrane 4 L six family member 4)
- HHIPL2 (HHIP like 2)
- SLC11A1 (solute carrier family 11 member 1)
- CCNT1 (cyclin T1)
- PGGHG (protein-glucosylgalactosylhydroxylysine glucosidase)
- KLHL4 (kelch like family member 4)
- TRMT44 (tRNA methyltransferase 44 homolog)
- ITGA7 (integrin subunit alpha 7)
- TCP11L1 (t-complex 11 like 1)
- FOXG1 (forkhead box G1)
- TAC3 (tachykinin precursor 3)
- ENPP2 (ectonucleotide pyrophosphatase/phosphodiesterase 2)
- LATS1 (large tumor suppressor kinase 1)
- BST1 (bone marrow stromal cell antigen 1)
- XYLB (xylulokinase)
- DST (dystonin)
- PDE2A (phosphodiesterase 2A)
- TBC1D2B (TBC1 domain family member 2B)

Decreased expression (99):
ZNF639, KLK7, IPO8, ZC3H12A, PRKG2, SCGB2A2, TNFRSF8, CLUHP3, PIN1P1, OSMR, MED9, FKRP, MMP2, PCOLCE, NRTN, AK5, KDM5C, PADI2, HLX, FBXW4P1, IL1RAPL2, ZNF205, STEAP4, EGFL7, ZNF76,
CDK6, SNRPN, TUBA4B, EEIG1, PHEX, THRAP3, ZNF41, PSMB9, ARL15, OLFML2B, MDFI, BMPR1B, EML4, DNAH17, CNGA1, IFT54, GPR176, IL12A, ATAT1, DNM3, FBXO2, SKIL, KLHL29, RAC3, ZSCAN2,
ALG12, FAM131B, SLC34A2, HYAL3, COL9A3, HOXC5, ASPHD1, MAP3K20, EFNA3, KCNS1, CEBPA, MGAT5, EDIL3, TNFSF12, RAB40AL, SLC5A5, CWF19L1, PLA1A, PAK3, CHRNA6, H1-0, EPHA4, GTF2A1, HERC3, GNG7,
WDR25, RNF39, TUT1, PPP1R14D, PCDHGB5, INPP5J, COX6A2, DEPDC5, LSM14B, MCOLN3, COLGALT2, DBF4B, FZD8, CD82, HHLA1, CD79B, NKX3-2, HAAO, SP1, ITPKB, SLC39A7, POLL, ADGRB2, CPAP
